Gene set: LJP006 HA1E 24H-alvocidib-0.37
Species: Homo sapiens
Database: Enrichr library LINCS L1000 Chem Pert
Set type: genes differentially expressed after treatment with a drug or compound
Resource: https://clue.io/

Up-regulated or higher (204):
A2M, ABCA1, ABCG1, ACKR3, ADAMDEC1, ADD3, ADGRF5, ADH1B, ADIRF, ALDH5A1, ANGPTL2, ANO1, AP3S1, APOC1, APOE, AQP1, AQP9, ARHGAP25, ARHGAP32, ARL4C, ASPH, ASPN, BCL11A, BLNK, BTG2,
C1QA, C1QB, C3AR1, CA2, CADM1, CCL4, CCL5, CCL8, CCND2, CCRL2, CD300A, CD74, CDH11, CFD, CHI3L1, CILP, CLEC7A, CLIC2, COL10A1, COL11A1, COL1A2, COL21A1, COL3A1, COL5A2, COL6A3,
COLEC12, COXFA4L2, CP, CPB1, CPE, CPM, CSF1R, CSTA, CTSC, CTSK, CTSS, CXADR, CXCL10, CXCL13, CXCL9, CXCR4, CYB561, CYBB, CYP27B1, CYP2J2, DHRS3, DKK3, DPT, EFHC2, EGFL6,
EGR1, EIF5A, ENPP2, EPAS1, EPHX1, ERAP1, EXPH5, F11R, F13A1, FBLN1, FCER1G, FCGR1BP, FEZ1, FGFR3, FLT1, FMO2, FOLR1, FPR3, GJA1, GLUL, GPC4, GPM6A, GPNMB, GSN, GUSBP3,
H1-2, HCAR3, HCLS1, HLA-DQA1, HMGN5, HSD11B1, HTRA1, IDO1, IDS, IFI6, IFITM1, IFITM3, IGSF6, IL13RA2, IRAG2, ISYNA1, ITFG1, ITGA4, ITGAM, JAG1, KCNJ2, LAMP2, LAMP3, LAPTM5, LTB,
LTBP1, LYZ, MAGI2, MAN1A1, MAOA, MDFIC, MEF2C, MMP9, MOXD1, MSR1, MXRA5, NCF2, NMU, NR4A2, OGFOD3, PARM1, PCOLCE2, PDGFRA, PDZD2, PEG3, PLS3, PLVAP, PPFIBP1, PPT1, PRKAR2B,
PRSS21, PTN, PTPRC, RARRES2, RBP4, RGCC, RGS1, RGS16, RGS5, RNF128, ROBO1, RPL31, RSAD2, S100A8, SAMSN1, SCG5, SCGB1D2, SCGB2A1, SCNN1A, SEL1L3, SELENOP, SERPINA1, SERPINA5, SERPINF1, SERPING1,
SLAMF8, SLC6A8, SNX10, SOX2, SPARCL1, SPDEF, SPRY1, SSPN, ST6GALNAC2, STC1, STS, SULF1, TF, TGFB1, TIMP3, TMEM158, TMEM231, TMEM45A, TMT1A, TNFSF10, TOX, TPD52, TREM2, TWIST1, TXNIP,
TYROBP, VSIG4, VTCN1, XCL1

Down-regulated or lower (89):
- ABCF3 (ATP binding cassette subfamily F member 3)
- ABL1 (ABL proto-oncogene 1, non-receptor tyrosine kinase)
- AHNAK (AHNAK nucleoprotein)
- AKR1B10 (aldo-keto reductase family 1 member B10)
- ARF6 (ARF GTPase 6)
- ARPC5L (actin related protein 2/3 complex subunit 5 like)
- ATMIN (ATM interactor)
- ATP1B1 (ATPase Na+/K+ transporting subunit beta 1)
- AURKA (aurora kinase A)
- BAG3 (BAG cochaperone 3)
- CBR3 (carbonyl reductase 3)
- CCNA2 (cyclin A2)
- CDC20 (cell division cycle 20)
- CDC25A (cell division cycle 25A)
- CDC25B (cell division cycle 25B)
- CDH2 (cadherin 2)
- CENPA (centromere protein A)
- CKS2 (CDC28 protein kinase regulatory subunit 2)
- CLTA (clathrin light chain A)
- CRYAB (crystallin alpha B)
- CSRP1 (cysteine and glycine rich protein 1)
- CYP1B1 (cytochrome P450 family 1 subfamily B member 1)
- DLC1 (DLC1 Rho GTPase activating protein)
- DLGAP5 (DLG associated protein 5)
- DNAJB1 (DnaJ heat shock protein family (Hsp40) member B1)
- EIF4A3 (eukaryotic translation initiation factor 4A3)
- EIF4E (eukaryotic translation initiation factor 4E)
- EMP3 (epithelial membrane protein 3 (MAM blood group))
- FZD7 (frizzled class receptor 7)
- GRSF1 (G-rich RNA sequence binding factor 1)
- H2AX (H2A.X variant histone)
- HMGCS1 (3-hydroxy-3-methylglutaryl-CoA synthase 1)
- HNRNPDL (heterogeneous nuclear ribonucleoprotein D like)
- HOXA10 (homeobox A10)
- HOXA5 (homeobox A5)
- HOXC6 (homeobox C6)
- HSPA8 (heat shock protein family A (Hsp70) member 8)
- HSPH1 (heat shock protein family H (Hsp110) member 1)
- IDI1 (isopentenyl-diphosphate delta isomerase 1)
- IGFBP4 (insulin like growth factor binding protein 4)
- IRS2 (insulin receptor substrate 2)
- JPT1 (Jupiter microtubule associated homolog 1)
- KLF4 (KLF transcription factor 4)
- KRT10 (keratin 10)
- KRT7 (keratin 7)
- LDLR (low density lipoprotein receptor)
- MAPK6 (mitogen-activated protein kinase 6)
- MELK (maternal embryonic leucine zipper kinase)
- MRPS2 (mitochondrial ribosomal protein S2)
- MYBPC1 (myosin binding protein C1)
- MYO10 (myosin X)
- NNMT (nicotinamide N-methyltransferase)
- OXTR (oxytocin receptor)
- PARP2 (poly(ADP-ribose) polymerase 2)
- PAX8 (paired box 8)
- PCNA (proliferating cell nuclear antigen)
- PDLIM5 (PDZ and LIM domain 5)
- PFKP (phosphofructokinase, platelet)
- PLK1 (polo like kinase 1)
- POLE2 (DNA polymerase epsilon 2, accessory subunit)
- PPIF (peptidylprolyl isomerase F)
- PSMG1 (proteasome assembly chaperone 1)
- RAE1 (ribonucleic acid export 1)
- RASA1 (RAS p21 protein activator 1)
- RCHY1 (ring finger and CHY zinc finger domain containing 1)
- SACS (sacsin molecular chaperone)
- SLC7A1 (solute carrier family 7 member 1)
- SMAD3 (SMAD family member 3)
- SPTLC2 (serine palmitoyltransferase long chain base subunit 2)
- SYNCRIP (synaptotagmin binding cytoplasmic RNA interacting protein)
- TBC1D4 (TBC1 domain family member 4)
- TIMM9 (translocase of inner mitochondrial membrane 9)
- TNC (tenascin C)
- TPM1 (tropomyosin 1)
- TPX2 (TPX2 microtubule nucleation factor)
- TRAM2 (translocation associated membrane protein 2)
- TRAPPC3 (trafficking protein particle complex subunit 3)
- TSPYL5 (TSPY like 5)
- TUBB2A (tubulin beta 2A class IIa)
- TUBB3 (tubulin beta 3 class III)
- TUBB4B (tubulin beta 4B class IVb)
- TXLNA (taxilin alpha)
- UBE2C (ubiquitin conjugating enzyme E2 C)
- UBE2S (ubiquitin conjugating enzyme E2 S)
- UGCG (UDP-glucose ceramide glucosyltransferase)
- USP22 (ubiquitin specific peptidase 22)
- WDR6 (WD repeat domain 6)
- WEE1 (WEE1 G2 checkpoint kinase)
- XBP1 (X-box binding protein 1)
